Gene list: Zika Virus Oncolytic Glioblastoma GSE102244 1
Species: Homo sapiens
Database: Enrichr library RNAseq Automatic GEO Signatures Human
Study: GSE102244
Set type: genes differentially expressed between conditions of a GEO RNA-seq study

Up-regulated or higher (250):
XPO5, HNRNPA1, PRR27, RTN4R, MTA1, RPS14P8, SEMA6A, KANK1, TPD52, ANKRD46, BPTF, SCML2, CBARP, DIAPH2, SAPCD2, FOSB, PPRC1, ZNF516, NR4A1, MT-ND2, SACS, PM20D2, IL12A, AMER1, PPP1R26,
NRARP, TWNK, NOP2, BACH1, RPRD1A, NPM3, CLYBL, FBL, GEMIN4, UBALD1, HES7, POLR3E, CCNB1IP1, MRPS2, KLHL11, RPS6KA5, WSCD1, CLUH, ZNF664, ZRSR2P1, TMEM52, PRMT2IP, CPNE7, SCD, NOP16,
PODXL2, RRP1, RMND5A, GPD1L, ZNF37BP, TPPP, LBR, ZNF74, RAC3, FAM168B, NLE1, NRTN, GPR63, TFAP4, H3C13, PTCD3, PHB1P2, STK40, CCNJ, MRPL42, NALF2, MYC, TMEM131L, WDR86, ETNK1,
EPOP, MGAT4A, ABCA3, CRY1, CSPG4, KRI1, DDN, TTC3, CNNM3, EPHB3, ATP5F1D, GAREM2, ARL5A, HIP1R, OLIG1, OLIG2, SNRPD1, NSUN6, ACVR2B, RPL7AP6, GLP1R, DDX21, PRR5, AXIN1, LRFN1,
WDR35, NUDT3, TTYH1, CDC14A, WDR27, NOP53, LRP8, HR, LUC7L, SEPTIN14P12, CA14, GEMIN5, ADGRV1, ANKRD27, SMG1P7, SYNGAP1, HAGHL, PALD1, SRRM2, INO80, WNK2, ASB18, MMS19, SNTB1, ASPM,
KCNA2, SH3TC2, MERTK, ACBD7, PAIP2, MAP2, RP11-315D16.2, ANKHD1, DHX33, RP11-701H24.9, CAMKV, NFIA, SHC3, CASKIN1, TEX15, RASD2, TAF4B, SH3KBP1, EEF1A1P25, SLCO4A1, SYT7, MAP6D1, CDKL1, UPB1, FKBP4,
CFAP97, GLDC, GPI, MAP3K15, ADM5, ACTN2, ASPNAT, USP24, ASB13, HES6, TRIB3, DBI, OBSCN, SPTBN2, BAIAP3, TMEM120B, ZNF146, DCP2, DKC1, ZDHHC11B, MPST, CCDC78, TRAP1, SYP, CHD7,
PANK3, TMCO6, GNAZ, POLE, KCNQ5, ZNF276, RP4-814D15.1, LRP5, SUV39H2, NKAIN1, FCER1G, SLC7A2, RP11-365D23.2, NOC3L, ENTR1, ZNF891, BCL11A, TMEM170A, GRK6, CCDC88C, FBRSL1, GRPEL2, E2F6, ZNF124, ANKRD13B,
RP11-63K6.1, DENND11, FAM110C, RP11-188C12.2, CALML4, GOLGA6L9, ENTREP3, GIGYF1, FABP7, FGFBP3, USP42, GAN, SLC19A2, PTPRZ1, PLEKHH2, SRGAP2, PTCH1, POLR1B, EIF4B, LYAR, FARP1, RPIA, ZNF219, SLC16A10, LARP1,
PER2, AP000580.1, HK2, TRIO, RPA4, ZNF316, PPARGC1B, NFATC2, RRP12, WDR12, ZBTB12, LINGO1, SLC25A19, IGDCC3, EXOSC2, AGAP1, DNAH9, RP11-437B10.1, SOX4, ATP8A1, TTLL12, RSL24D1, PHC1, ABHD17C, ADGRE2

Down-regulated or lower (250):
SLC35F6, ERAP1, MCC, EVA1A, WARS1, AC007325.2, APLP1, USP18, CD151, CD99L2, NAMPT, APOBEC3C, LIMCH1, BCAR3, HNMT, ATP6V0E1, PPEF1, APOL1, EDEM2, SPSB1, NMI, TJP2, ITGA1, CTSF, CRISPLD2,
CTSD, NRSN2, HLA-DPA1, STAT4, PLSCR1, SQSTM1, MMP19, IGFBP7, COL14A1, TUBB2A, ADPRHL1, NRP1, COL5A2, LHFPL6, SCPEP1, FOSL2, NCSTN, FAM114A1, RCAN1, RNF215, CTD-2192J16.22, ANXA2, POMGNT1, TAP1, ZMYND12,
SYNC, HLA-DQB1, HIF1A, CYLD, AC007325.4, MYDGF, GTF2F2, HLA-C, SDSL, GMPPA, LRRC63, ARHGAP18, SH3BGRL3, CAPNS1, VCAM1, TTC12, GBP1, SMPD1, POLD4, THBS1, IFITM4P, RUNX2, KIAA1217, CD59, HLA-DRA,
CP, SYTL4, ZNFX1, TAPBP, JAK1, NNMT, STS, PPIC, RGL1, APOBEC3F, SWI5, BRMS1, PSMB9, CYB561D2, LOXL2, SAMD11, PDGFB, HLA-DMB, FXYD5, KRT17, PTTG1IP, KIAA1549L, PAPLN, PHYH, NF2,
MVP, S100A3, CD274, DLX1, STIM1, LGALS1, NAMPTP1, SDC4, SLFN5, TMEM132A, EBI3, TSPAN4, RNF11, ELL2, UPP1, CALD1, AC002398.9, LRRCC1, ZNF747, LTBP1, APOL6, ITGB1P1, ALPK1, ANXA5, EXT2,
IFNWP19, IRF1, CLIP1, MANBA, EPN3, MYL6, TP53I3, PEA15, HCFC1R1, IMPA2, PDIA4, FAP, TRANK1, HLA-A, COL18A1, OST4, CXCL8, ARSD, APOL2, TANC2, HLA-DMA, FBLN5, EHBP1, C1QTNF1, BTN3A3,
DERA, TNFSF10, IRF9, TAGLN, GBP2, LAMP2, HLA-DRB1, WFDC3, VKORC1, PRSS12, CD68, CYB5R3, GLIS3, SURF4, B4GALT7, LMAN2, SEL1L3, HRCT1, IFI6, MYLK, TINCR, TAX1BP3, AGA, MSANTD3, CTSA,
TM4SF18, UBA7, MRPL33, MFSD1, CTC-429P9.4, RBM24, LOX, MMP28, RGCC, TIE1, HPCAL1, P2RX6P, MMP2, TMED7-TICAM2, SDF4, CIITA, C1orf122, ACP2, HDAC11, ATOH8, CARD10, FBN1, MMP9, IL6ST, PDE6G,
ARHGEF6, FSTL1, OASL, WASHC3, ATP6AP2, DGCR6L, SMAD6, GDF5, ITGB1, AK1, IFI35, RASAL2, TPM1, JPH2, DNM1P47, NFKBIA, GNS, FBXO4, GALNT5, ELAPOR1, OLFML2B, IFI27L2, ITM2B, PLB1, PRSS23,
DYNLT3, AKR1C3, MYH9, TRIOBP, MPPE1, ARPC1B, CALR, GBP3, ARHGAP24, CTSO, SLC22A23, IFIT3, PRDX1, NUB1, GFPT2, CXCL10, PARN, PPP1R18, OAS3, CCL2, IL10RB, CD74, SAMD9, RAB27A, CKAP4
